Gene set: POU2F2
Species: Homo sapiens
Database: Harmonizome dataset LINCS L1000 CMAP CRISPR Knockout Consensus Signatures
Description: POU class 2 homeobox 2. The protein encoded by this gene is a homeobox-containing transcription factor of the POU domain family. The encoded protein binds the octamer sequence 5'-ATTTGCAT-3', a common transcription factor binding site in immunoglobulin gene promoters. Several transcript variants encoding different isoforms have been found for this gene. [provided by RefSeq, Oct 2011] (NCBI Entrez Gene Database, 5452)
Link: https://ncbi.nlm.nih.gov/gene/5452
Set type: gene perturbation
Association: gene-gene associations by differential expression of gene A following perturbation of gene B
Measurement: gene expression by L1000 assay

Increased expression (250):
MGP, PDLIM3, MYH11, PDGFRL, AGR2, DES, CD320, NCAM1, NFKBIE, APOD, ENPP1, SRPX, PMP22, LIMCH1, DPYSL3, SFRP4, MATN2, THBS4, PLN, REEP1, SYNM, LGR5, CST3, SORBS1, MEF2C,
BCHE, GNA11, ITM2A, TSPYL5, TGFBR3, ASPN, AGAP1, MARCKSL1, ELN, DLK1, DDR2, BHLHE41, CTSZ, BIN1, SFRP1, RGS5, MTUS1, SRC, ELOVL5, CASP10, SETBP1, COL14A1, CILP, PCP4, FABP4,
FXYD6, SPRY1, PACSIN3, CLGN, TSPAN4, MBL2, DPT, TMSB15A, FBLN1, SPRY2, PLAAT3, OGN, ATP1A2, CHRDL1, PLA2G2A, COLEC12, MAP1B, TSPO, COMP, RTN1, A2M, CALCA, RAP1GAP, SERPINF1, THAP11,
HAT1, HMGCS1, SOD3, AZGP1, HNRNPA3, TRIM44, UGDH, LYN, TIMM22, SPAG16, SAMD4A, HSPA1A, TM4SF1, C3, LOC283683, PDPK1, TXLNA, PEG3, SELENOW, WWTR1, ACTA1, TNNC2, SKIC2, DDAH1, KLHL23,
TIMP3, MCUB, COL2A1, SPIN1, PDZRN3, GAL, KLF5, DCLK1, MXRA8, PCDH9, RAPSN, SYNE1, TSPAN8, SOX9, STK39, LSM5, FRZB, GUSB, ISLR, MLPH, PRUNE2, RNASE1, IRS1, PTP4A2, MSANTD2,
MYOC, ADCY9, SEPTIN10, KIF1A, C2CD5, AMIGO2, CASQ2, CAVIN1, MFAP4, MYO5C, LRRC17, G0S2, PPARG, CLDN3, KANK1, SSPN, PDE10A, SCUBE2, IRAK1, NID2, MFHAS1, BRD2, KLF2, LMNB2, CCL21,
MAOA, NBL1, SMTN, NBPF10, S100B, NRN1, RNPS1, ABHD2, ZNF423, COL9A2, ACTG2, LAMP5, CACNA2D2, TCTA, PIR, TNNI2, CRY1, TARDBP, BBX, TTC39A, LMO3, CALCB, NFIB, GPC3, ZCCHC24,
TLE2, LY6E, PROM1, FASN, PRR7, DHCR24, SOBP, RELN, PTCH1, TMEM109, GLS, ZNF148, ZBTB38, SNX7, MPPED2, CDC20, PDIA4, PYGM, LDOC1, STT3A, RPRD2, ITPR3, THYN1, CBS, TSPAN7,
ZSCAN18, FXYD1, ICMT, LIPG, IL17B, CCL19, ENC1, ZIC1, UFL1, NFIC, ZBTB18, CTSH, LAMP1, COL9A3, HOMER1, SMYD3, DAPK1, ASCL1, GALNT7, CCDC92, GYG2, TTN, ADGRG2, ARHGAP29, ZBTB16,
ATP6V0E2, RUFY3, DGKD, POLR2L, LGALS1, RCAN2, SLC29A1, RAMP1, TRIO, RET, BARD1, ALDH1A3, TENT5A, HSPG2, PLIN1, KLHL41, CHI3L2, CDKN1B, CRLF1, SEMA4C, PLEKHA4, KANK2, ADGRF5, NKX2-1, SNRNP70

Decreased expression (249):
CA2, DEFB1, CSTA, RGCC, GRB7, JCHAIN, IVNS1ABP, SLC4A1, HBD, SLC2A5, S100A9, S100A12, CDCA4, ADI1, CA12, SLC1A1, MS4A3, MPO, ADM, BPGM, FGFR3, ZNF185, AHSP, CAMK2N1, LTF,
RHCG, ARG1, FOSL2, BBOX1, MIR22HG, MCL1, TACSTD2, SERPINA1, GJA1, BTG3, DNAJB9, MAGEA3, HAL, STOM, HOXB6, CPA3, BAMBI, LYPD3, SGK1, CD40, GSTA1, KRT6A, KRT13, CLC, MAL,
NCF2, TLR4, TFAP2C, RNASE2, S100A14, MNDA, TNFSF10, RAB11FIP1, FGFR2, CD59, EMX2, BLVRB, PDZK1IP1, PI3, PAK1, APOBEC3A, CXCL2, KRT14, ID3, SIK1, MICB, SELENOP, CEMIP, ALAS2, HOXB7,
SELL, SERPINB2, KRT5, HOXB2, CRABP2, KLF6, IFI16, SERPINB9, ENPP2, IFI27, RIOK3, EPB42, DSE, SPRR1B, FOXG1, SPRR3, SLC25A46, CD55, HSD11B2, IRAK3, VNN1, DEFA4, TFRC, WIPI1, GGH,
EVI2A, GALNT14, SIRPA, SLC22A4, BHMT, SOD2, BACH1, MME, TP53I3, LCP1, NR4A2, SLC31A2, KRT6B, KRT17, SLC15A2, KRT15, IRS2, CXCL8, AZU1, ALDH2, BPI, CEACAM8, ALDH5A1, RELB, H2AC6,
MGAM, ATF3, GBP2, YPEL5, VSNL1, IL1RN, ALOX5, TRAM1, C5AR1, PERP, LYST, CDH13, PCNA, PCK1, CLCA2, PTEN, EGR1, PPBP, THEMIS2, CD86, SLC2A1, ATP8B4, ZYX, WNK1, CDKN1A,
ACOT7, CLDND1, SLC2A3, PRTN3, AQP9, FXYD3, CPD, MXI1, PIP5K1B, IL15, UMOD, VCAM1, TAGLN2, FOLR1, ALDOB, CXCL10, RSL1D1, FCN1, ORC1, CPOX, CEACAM6, CLDN10, EZR, HBEGF, ELANE,
HCRT, FKBP4, DAB2, DPYS, BASP1, MBOAT7, HECA, GLRX5, THY1, PRG2, SAMSN1, TRIM22, CLCA4, PSG5, CYP27B1, BSG, CYTIP, KMO, CLNS1A, KLK8, TUBB2A, CNN2, VAMP8, SH3YL1, RNASE3,
RAB9A, DAXX, H2BC5, DGKA, XIC, USP15, MAGEA4, CHMP1B, GYPA, ALDH3B2, GATM, EREG, DSC2, DAZAP2, SLC17A3, CXCL6, TFPI2, BIRC3, LY75, RANBP9, RAB1A, MAP1LC3B, CALML3, MTARC2, ZNF750,
DSG3, DHRS9, CASP7, HSD17B11, POLDIP2, FYB1, GHITM, VNN2, ENTPD1, CSF2RB, NAGK, CDH16, CXADR, SLC2A10, CIAO3, ATP10D, TAL1, MEIS1, NPL, SHC1, OSBPL2, ACVR1B, DEPP1, PEA15
